# pararosaniline

Organism: Homo sapiens
Source: DSigDB
Evidence: expression signature from Connectivity Map microarrays

Down in MCF7 cells (5):
CXCL12, CXCR4, NAP1L2, PTPRO, RET

Up in MCF7 cells (52):
- CYP1B1 (cytochrome P450 family 1 subfamily B member 1)
- AREG (amphiregulin)
- MOCOS (molybdenum cofactor sulfurase)
- CHAC1 (ChaC glutathione specific gamma-glutamylcyclotransferase 1)
- INHBE (inhibin subunit beta E)
- NAV2 (neuron navigator 2)
- GRB10 (growth factor receptor bound protein 10)
- KLHL24 (kelch like family member 24)
- HMOX1 (heme oxygenase 1)
- DDIT3 (DNA damage inducible transcript 3)
- PAQR6 (progestin and adipoQ receptor family member 6)
- PMAIP1 (phorbol-12-myristate-13-acetate-induced protein 1)
- LMO4 (LIM domain only 4)
- RNF41 (ring finger protein 41)
- ULK1 (unc-51 like autophagy activating kinase 1)
- PCK2 (phosphoenolpyruvate carboxykinase 2, mitochondrial)
- TRIB3 (tribbles pseudokinase 3)
- MARS1 (methionyl-tRNA synthetase 1)
- ATF3 (activating transcription factor 3)
- ID1 (inhibitor of DNA binding 1)
- ASNS (asparagine synthetase (glutamine-hydrolyzing))
- FEZ1 (fasciculation and elongation protein zeta 1)
- SLC7A11 (solute carrier family 7 member 11)
- N4BP2L2 (NEDD4 binding protein 2 like 2)
- CHTOP (chromatin target of PRMT1)
- KRCC1 (lysine rich coiled-coil 1)
- OGT (O-linked N-acetylglucosamine (GlcNAc) transferase)
- PPM1E (protein phosphatase, Mg2+/Mn2+ dependent 1E)
- CEBPB (CCAAT enhancer binding protein beta)
- PSPH (phosphoserine phosphatase)
- NFIL3 (nuclear factor, interleukin 3 regulated)
- TSC22D3 (TSC22 domain family member 3)
- CEBPG (CCAAT enhancer binding protein gamma)
- VEGFA (vascular endothelial growth factor A)
- GADD45A (growth arrest and DNA damage inducible alpha)
- SLC1A4 (solute carrier family 1 member 4)
- AMOTL2 (angiomotin like 2)
- CD55 (CD55 molecule (Cromer blood group))
- DDIT4 (DNA damage inducible transcript 4)
- ETV5 (ETS variant transcription factor 5)
- MYCL (MYCL proto-oncogene, bHLH transcription factor)
- NEAT1 (nuclear paraspeckle assembly transcript 1)
- SOS1 (SOS Ras/Rac guanine nucleotide exchange factor 1)
- NUPR1 (nuclear protein 1, transcriptional regulator)
- CCNG2 (cyclin G2)
- GTPBP2 (GTP binding protein 2)
- GDF15 (growth differentiation factor 15)
- MAFF (MAF bZIP transcription factor F)
- MIR612 (microRNA 612)
- TES (testin LIM domain protein)
- ATXN1 (ataxin 1)
- CYP1A1 (cytochrome P450 family 1 subfamily A member 1)
